# CRCGN015_MCF10A_48H:P23

Organism: Homo sapiens
Source: Harmonizome dataset Carcinogenome Chemical Perturbation Carcinogenicity Signatures
Set type: small molecule perturbation
Association: gene-small molecule perturbation associations by differential expression of gene following small molecule perturbation
Measurement: gene expression by L1000 assay

dibenzo[a,h]pyrene 33.49 um perturbation at 48 h in MCF10A (Carcinogenome)

Increased expression (46):
UBQLN2 TIPARP KLHL21 FGFR4 IER3 AMDHD2 POLD4 USP6NL PRKCD DTX2 CDPF1 KCTD5 SLC6A11 PRSS22 TGM1 SQSTM1 LTC4S CYB5R1 HIF1A AACS ADAM8 TERF2IP CLTC CRCT1 SH2D4A
ATG2A BECN1 LIN7A SLURP1 NMNAT2 TGM3 UBE2Q1 AKTIP KLK13 DPYSL2 SLC35F6 LOC124908558 CRNN ABCA7 NOL3 SGSH AKAP17A LOC124906748 CPZ EML3 MBD1

Decreased expression (41):
UBE2J1 TUBB6 PCNA S100A8 MT2A ATP11B VIM PLS1 CCNB2 NUSAP1 BIRC5 PSMG1 IGFBP7 EGR1 KIF15 NUP85 GTF3C3 CDC20 CDK4 NDC80 CCNA2 DNAJA3 TTK MRPS2 EXTL2
GTPBP8 ATG5 FBXO5 LMNB1 RBMX DEPDC1 CDCA8 SNRPA MDN1 CHIT1 MT1X DHPS STOML2 ZNF184 CASP8AP2 EZH2
